CPC004 A375 6H-menadione-10.0
Homo sapiens, Enrichr library LINCS L1000 Chem Pert

Set type: genes differentially expressed after treatment with a drug or compound
Resource: https://clue.io/

Up-regulated or higher (54):
ADAMTS7, AK2, ARHGAP35, ARID5B, ARL2BP, ARSD, ASMT, ATP2A3, ATP5MJ, ATXN2L, AURKA, BCLAF1, C11orf71, CA4, CACNA1I, CACNG5, CAPN10, CCDC59, CD44, CD84, CDC27, COPZ2, DCAF11, DGCR11, DICER1,
DNAH6, FAIM, FOXC2, GLP2R, GPR22, GTF2E2, HEMK1, HOMER2, HSP90B1, IER3IP1, IL13RA1, IL16, ITGB5, LAP3, LSM14A, MAPRE3, MRPL15, MRPL24, NEU2, NR0B2, PHGDH, PRCP, PTPRF, SMNDC1, SPAG7,
SPICE1, TWF2, UTP14A, ZNF821

Down-regulated or lower (13):
- BLMH (bleomycin hydrolase)
- HAB1
- KIAA0319L (KIAA0319 like)
- ECPAS (Ecm29 proteasome adaptor and scaffold)
- LSR (lipolysis stimulated lipoprotein receptor)
- DAG1 (dystroglycan 1)
- PTPRK (protein tyrosine phosphatase receptor type K)
- ELK4 (ETS transcription factor ELK4)
- GAB2 (GRB2 associated binding protein 2)
- CSNK1E (casein kinase 1 epsilon)
- DRAM1 (DNA damage regulated autophagy modulator 1)
- MAN2B1 (mannosidase alpha class 2B member 1)
- SCP2 (sterol carrier protein 2)
